Gene set: LJP006 A549 24H-GSK-1904529A-10
Species: Homo sapiens
Database: Enrichr library LINCS L1000 Chem Pert
Set type: genes differentially expressed after treatment with a drug or compound
Resource: https://clue.io/

Up-regulated or higher (75):
ALDOC, ANXA4, BPIFA1, C5, CAPG, CFB, CITED2, CREBL2, CTSB, CYP1B1, CYP51A1, DDX3Y, DUSP4, EBP, ELOVL6, FADS1, FADS2, FDFT1, FDPS, FGA, FXYD2, GAS6, GLUL, GPX1, GRN,
HGSNAT, HLA-G, HMGCR, HMGCS1, IDI1, IGF1R, IKBKE, INSIG1, IRS2, KDM5D, KRT8, LAMP1, LBH, LDLR, LDOC1, LPAR6, MAFB, MFAP2, MSMO1, NEU1, ORAI3, PIK3IP1, PSPH, PTPRN2, PXDN,
RAP1GAP, RBM34, RCBTB2, RNF128, SCD, SDC4, SFRP1, SLC25A6, SLC27A3, SLC2A3, SOX4, SQLE, SREBF2, SYBU, TFPI, TM4SF4, TMT1A, TNFSF10, TP53, TPP1, TRAPPC6A, VAMP1, VAT1, VNN1, ZNF277

Down-regulated or lower (39):
ANP32E, ASNS, CCNF, CD24, CDC42, CEP15, CRIP1, CXCL11, DHRS2, FKBP14, KLHDC10, KRT13, LCN2, MAGEA3, MAN1A1, MARS1, MCM10, NAA15, ODC1, PAK1IP1, PCDH9, PCP4, PFN2, PLAC8, POLR2I,
RIOX2, S100A2, S100A7, S100A8, S100A9, SF1, SGCB, SLC5A6, SLC7A1, SPATS2L, SPEN, STEAP1, TIAM1, XIST
